Organism: Homo sapiens
Source: Harmonizome dataset LINCS L1000 CMAP Chemical Perturbation Consensus Signatures
Set type: small molecule perturbation
Association: gene-small molecule associations by differential expression of gene following small molecule perturbation
Measurement: gene expression by L1000 assay

Increased expression (262):
RPS18, BTN2A2, MCTP1, RPS10, RPL32, RPL37A, PLEKHO2, MYL6, PIK3C3, RPL39, MARK1, RNF122, GIMAP5, TBC1D30, TMEM144, RNF130, LGALS2, SLC18A2, RIPK1, UBE2J1, GNS, HLA-E, IGF2R, PIK3R3, DRC9,
ICAM1, MSRA, RPS15, NIN, NECAP1, RNF41, PNRC1, PPIA, MMP9, PITPNC1, PRDM4, CASC3, NR1H3, PLD1, WDR33, LASP1, ZNF345, HEXA, WDR37, MTCH1, NPL, ARSB, LIN37, ATP5F1B, SYT1,
MMP8, P2RX4, FBXO28, CAMTA1, MANEA, IRF1, SHTN1, GNAT3, COX6A1, CD63, ZNF154, TCN2, TRIM27, ABHD6, CAMK2B, TFEC, WDR45B, ORC1, RPL27A, DBT, CCRL2, CDK12, GLA, ABCF1, SPINT2,
CSF2RB, CCL20, DPP8, DNAJC28, TXK, BSDC1, BPHL, RPS27, ZNF189, AGTPBP1, ATG4A, MCCC1, RPL31, P2RY13, QDPR, PSME3IP1, ZNF235, CYB5R2, FCGRT, ZHX2, ACTR8, BTN3A1, IFT27, TXLNA, SLC61A1,
KIAA0513, AJAP1, GPATCH1, PLTP, TRIM24, UPF2, FICD, TBCB, HMGA2, TSPAN13, MAN2B2, MMUT, MYO1D, IDO1, BTN2A1, AGAP1, TBC1D9, HOXA5, RGL1, RPS23, KIF18A, CALCOCO1, PUM1, PDK1, KPNA6,
PIK3IP1, VWA5A, RAB5B, GGNBP2, HOMER2, EPM2A, CEBPD, ENOX2, CYLD, ZBTB39, CA4, TFF3, UGT8, BTN3A3, RRAGC, P2RY14, PRKACB, MARCHF2, RPL23A, GZMK, WBP1L, TMEM258, GINS3, ZNF394, MLXIP,
PRRG4, GK3, PDCD4, TRAF6, ATP5ME, RPL9, RPL27, LEMD3, STX8, PDK2, CSRNP2, ATP6V0A1, DCAF1, METTL22, MYLK, ZSCAN16, ESYT1, PGGT1B, PHF1, WDR7, LONP2, VPS8, ECHDC2, NDUFA1, MS4A2,
SLC33A1, BMP6, MAN1A2, RIC8B, VAMP1, GLCE, SEC14L5, WDR19, PDZD8, IRGQ, ATG7, COX6B1, PIAS4, ATP6V0A2, MMRN2, ECHDC3, PPP1R12B, RAB26, VPS33A, ENTPD7, PAIP2B, ZFP36L2, GPRASP3, FEM1C, CBX7,
CD2, SELE, S100B, CAB39, IL18RAP, ATG13, TMEM147, HIVEP1, ATP6V1E1, KCTD5, FKBP15, CNOT2, SPAG7, ATG101, BTN3A2, ERO1B, RAG1, ITM2A, CCL14, KCNJ2, MYLIP, KLRK1, MOBP, ASAP2, PIMREG,
GPN2, KIAA0319L, PI4K2A, UNC13B, SELENBP1, GOLGB1, MOGAT2, PPP1R11, CCDC106, NDUFS2, ANAPC5, HES1, CPA3, ADD3, CCN3, ACP5, RPS24, TRPM3, RNF34, PEG3, FRAT2, PPIP5K1, GIPC2, SCGB1D2, TRIM44,
CORO1B, CEACAM8, GPRASP1, SV2C, KIF23, DOCK4, TPMT, PSMB9, DNM3, STX18, FAM50B, TIAM2

Decreased expression (322):
NME1, TUBB6, ODF1, TACR3, ZNRF4, HTR3B, CYP2U1, CATSPERZ, GRIA1, SIGLEC8, NCR2, PTGER1, HNF1B, FCER2, GPR75, SMARCA5, PDHA2, MXRA7, HTR1D, MRC2, RRM1, GRIK4, CST8, RUNX3, SPAG8,
PROP1, RGS14, SLC22A14, HOXB1, CRYBG2, TTC9, CACNG5, HEATR6, TMSB10, TSPAN32, STARD7, POTEKP, TMSB4Y, IL13, TPM1, FOXI1, MTDH, PSD4, BARX2, SMCP, SERPINB13, SMC4, ACTA2, TSSK1B, PRELID3B,
NSMF, PHF7, MED4, SLC19A4P, PSCA, IFNA21, MRPL12, MTNR1A, EBNA1BP2, SLC25A6, PRAMEF12, PFKFB4, COL3A1, RHBDD3, TRIM31, IL36A, CHRM4, ALPP, XPO1, ABCA4, GRIN1, ESRRA, TMX1, CARD14, GABRE,
PAICS, PDE6H, PIN1P1, AKR1C2, OBSCN, GAPDHS, TRAF4, DNASE1L2, HIGD1A, EPHB6, HAUS7, PHKG1, CPLANE1, FUT7, FRS3, PDE6G, MEGF6, TAF1C, DUX4L8, ADCY7, PRDM5, ADAM20, PSG5, PAX7, HTR1B,
SUPT20H, NPPB, A4GNT, PRDM9, MKRN3, ODAM, LYPLA1, FRAS1, GJA3, KCNJ9, TAFAZZIN, MYDGF, TOP2A, GRTP1, EMX1, TCEA1, VGLL3, FAM76A, COL1A2, OR2H1, CBLC, FNDC8, GAS8-AS1, ARTN, CPSF1,
ARHGEF38, SPTSSA, TSSK2, PRDM12, KLHL1, SH2D4A, MAP3K19, UCN, MN1, RPE65, MST1, METAP1, SERPINB5, ASMTL-AS1, PTK6, EDA2R, PMS1, PDLIM2, CLDN9, TECTA, PMPCA, ERH, TSC22D4, DLX4, ADGRB1,
PCNA, GPR173, CHRM5, USP20, TREX2, KSR1, SLC13A4, TFDP3, ASIC4, LRRC75B, MS4A5, B4GALNT1, SSTR3, WNT2B, TRIM5, RASSF7, CAPZA1, MDFI, HBB, GSK3A, ARHGAP28, PSG4, WNT16, SPI1, KISS1,
BICDL1, PMS2P5, IPO5, PPP1R14B, SOCS7, KCNJ1, TNNI3K, CCT6A, SIM2, VAX2, SCN10A, AIMP2, EPB41L2, KCNE2, SCNN1B, H2AC14, NFIC, ETS2, FAM30A, KCNIP1, S100A4, ABCC3, CCND2, OSBPL3, TYMS,
CAAP1, GABBR2, OBP2A, SEC14L2, RPS25, PSMG1, HROB, TRPM2, DZANK1, IL12RB1, GJA5, DVL1, PLXNB1, WDR12, AGFG2, OR1A2, EFNA2, TFF2, ADAM29, TRIP10, ITGB2, GSTM1, VDAC1, GSTP1, COLQ,
CNTFR, RRAS2, TAGLN2, MROH7, TAGLN, GJB4, CORO2A, CD37, PRPS2, SLC25A32, ZPBP, SH2D3A, PSG6, NPY6RP, PCDHGA1, CSNK2A1, PRMT5, OR2W1, NFIX, SMCHD1, PRAMEF11, ANXA2P2, RECQL5, MET, GARNL3,
CCIN, MMP24, BMP10, CRB1, CAD, GPR37L1, DHRS2, FASTKD3, KIF17, ACSBG2, COL4A3, AKR1C1, TMEM74B, GJA1, NEUROD4, ACTL7B, C6orf15, UBOX5, TEX13B, PUF60, RPL10L, HSPB7, CEMIP, IER5, OASL,
OVOL2, MGAT3, MGAT5, TRIP6, GPX2, MSLN, TSPO2, INPP5D, PAX1, HSD3B1, CBX8, KANSL3, ANGPTL8, PRM1, MGAT2, EMID1, TNK2, GFUS, ZFP37, PPIL6, CC2D1A, NECAB3, INPPL1, TNFRSF8, MMP27,
HCG9, ENOPH1, CDHR1, FBLN2, CD151, WEE1, CAV3, C4BPB, ZKSCAN7, FBXO24, PCNP, H2AP, TPSD1, TIMM9, DDX4, HRH2, CDC14B, GTF3C5, TEX13A, CARM1, CP, ZBTB32

Set: BRD-K21997380
